Gene set: CYLD
Species: Homo sapiens
Database: Harmonizome dataset LINCS L1000 CMAP CRISPR Knockout Consensus Signatures
Description: cylindromatosis (turban tumor syndrome). This gene is encodes a cytoplasmic protein with three cytoskeletal-associated protein-glycine-conserved (CAP-GLY) domains that functions as a deubiquitinating enzyme. Mutations in this gene have been associated with cylindromatosis, multiple familial trichoepithelioma, and Brooke-Spiegler syndrome. Alternate transcriptional splice variants, encoding different isoforms, have been characterized. [provided by RefSeq, Jul 2008] (NCBI Entrez Gene Database, 1540)
Link: https://ncbi.nlm.nih.gov/gene/1540
Set type: gene perturbation
Association: gene-gene associations by differential expression of gene A following perturbation of gene B
Measurement: gene expression by L1000 assay

Increased expression (250):
NEAT1, DAPK1, AGR2, NOTCH2, NBPF10, LRIG1, ACSL1, MAP7, TYMS, BRCA1, PPP3CA, SMC1A, RAPSN, PDGFC, LGR5, AFF1, HOPX, OAS3, LOXL1, HERC5, GNA11, F13A1, MMP1, TSPAN5, LAMP5,
KANK2, CTSZ, XIC, PRKDC, IGFBP5, PLCB3, WASHC4, BST2, TFF3, MAGED1, EFNB2, PHACTR2, DNAJA3, SPEN, GALNT7, SRSF1, TCF4, HMGB3, MFHAS1, HS2ST1, ZBTB18, LEF1, FAM120A, SIDT2, MYB,
COL15A1, MAN2A1, CPD, SLIT2, TBL1X, TLE4, BLTP1, RTN3, MYH11, ELOVL5, TLK2, BASP1, RERE, NSMF, NAA15, EIF4G3, MYO5C, PTGIS, FADS1, TJP2, ANKRD17, KIF1B, IFI6, BRD3, CDS1,
PDPK1, APLP2, TIMM17B, MLEC, FEN1, SLC7A1, OTUD3, CTSV, CTPS1, ATP8A1, CREBZF, TNS3, DOCK9, ENC1, SFTPB, CUX1, CD163, THAP12, SLC37A4, NACC2, MECP2, CEBPA, ANXA5, KPNB1, NRGN,
ATP1B1, SMARCA5, LAMC1, FARP1, NOTCH2NLA, LRBA, H2AZ1, NINJ2, STT3A, NPM3, LTBP2, SKIC2, TYMP, CILP, PHF1, WDFY3, QKI, ADCY9, DGKD, RBBP8, DMXL2, HNRNPD, HOXC6, EPHA4, USP32P2,
SMARCA4, GOLM1, LMNB2, TULP4, ATRX, HUWE1, HECTD4, HNRNPR, MX2, MGP, TSPYL1, COL6A2, REC8, THOC2, NADK, TRIM37, CDCA4, DLG1, USP7, SNAP25, APOLD1, ANP32E, DYNLL1, HNRNPU, FRY,
H2AX, STK25, ECPAS, SEC16A, PRPF4, BBS1, DVL1, CDC25B, DPYSL3, MPRIP, NCOR2, INSR, OAS2, MARCKS, ROCK1, CRTC3, NSD2, PNISR, TESC, ABHD2, PTCH1, NPC1, PRRC2B, KRAS, AKT1,
NAV2, CBX1, SMC2, NUDT9, TRRAP, CCR1, EDRF1, TECPR2, SLC39A6, CPS1, AP3D1, CREBBP, IRS1, TEX2, ASRGL1, ZZEF1, UBE4A, MLPH, DYNC1H1, CCDC86, UTRN, MAML1, RRAGA, MPPED2, TCERG1,
AHCYL1, RXRA, DDX17, RUFY3, CPB1, STXBP2, FGL1, TBC1D16, P4HB, AMH, DLD, ARGLU1, HERC2, CEP55, TENT5A, PHYH, KHDC4, ST3GAL5, INSIG1, MYO6, PCNA, FAM193A, PICALM, IARS2, IRS2,
FBP1, OGT, RBBP7, CHCHD3, NUMA1, MED13, MLXIP, CEMIP2, FUBP1, SSX2IP, TRIM44, CD93, USP1, CD164, DVL3, NCOA1, SOAT1, NFIC, PTBP1, RPA1, HELLS, SPIN1, UPF1, DDAH1, NCOA6

Decreased expression (250):
CSTA, ASS1, COG7, KRT5, CXCL13, ALDH7A1, MT1X, SELENBP1, CLCA4, CHAC1, TUBB2A, MT1F, FABP5, KRT14, CRABP1, CSRP2, HERPUD1, BBOX1, ATF3, GPM6B, MT1E, KRT13, PTHLH, RARRES2, BAMBI,
S100A7, DEFB1, JCHAIN, BPHL, TNNT1, GABRP, ITM2C, GRB7, CYP4B1, KRT15, SDC1, LGALS13, CRABP2, DAXX, DNAJC12, BTG3, MT1G, CXCL12, S100A2, ADH1B, S100A8, PLK1, LITAF, MT1HL1, TACSTD2,
LPAR6, TIMM22, CEACAM7, RNF167, LCK, CCL20, FRZB, CD40, YPEL5, DNAJB9, AQP3, SLAMF7, NDRG1, TUBB2B, MT1H, PADI2, SOX11, XCL1, SOWAHC, CLEC3B, ADH1C, SERPINB1, ISG20, CEMIP, DNASE1L3,
SUPV3L1, KRT19, MS4A12, ASNS, ETHE1, CALML3, TRIM29, FCER1A, ZNF395, SELE, DIPK1A, POU2AF1, MYO1B, RAI14, CRYAB, ST6GAL1, CD27, HSD11B2, MAL, SLC5A6, RGCC, ADIRF, KRT81, SFN, CLIC5,
UPP1, ANXA2P2, SLC2A1, CAMTA1, KRT6A, PIK3IP1, EIF4EBP1, CEP15, DENND1B, ANXA1, RAB13, HSPA2, LTB, HTRA1, SLPI, DOCK4, PID1, FSCN1, KMO, S100A9, PI3, JUP, TMEM45A, SLC12A1, KRT17,
CD79A, ADORA2B, HYAL1, MMP10, ANXA2, OLFML3, CORO1A, SLC1A5, IL7R, MXI1, NPTX2, CPA3, PENK, SPON1, SERPINB5, CLDN7, OLFML2A, TM4SF1, LEFTY1, SERPINA5, CD3D, RTN2, MZB1, SSBP2, NEBL,
EPS8L1, PPP1R15A, CES1, CST7, IL1B, VAMP8, ALB, MT2A, HSPA6, SUGCT, VWA5A, MUC2, FXYD3, TP53I3, TSPAN1, SNX7, H2AC6, CD58, S100A14, MMP9, MT1M, ETFB, DDIT3, TMT1A, SRD5A1,
BLNK, SHB, DNAJB6, PROM1, IL2RG, KLF6, FCGR2B, CP, DOK5, EDN1, LAMP3, IRF6, RPP40, ZBTB10, NVL, TSC22D1, PIK3CA, RBM34, MS4A1, CRYBG1, EFNA1, RGS10, RRAD, CALB1, PXDC1,
PTN, ZNF232, TBCB, IGFBP4, PAPSS2, CXCL1, UBFD1, CDK14, IL1R2, TARBP1, ACP5, S100A10, NPIPB3, PPP1R3C, DCN, CHI3L1, CHRDL1, LINC00623, IGFBP2, HEY1, NR0B1, BCL11A, CD69, KLK5, CD19,
SCGB1A1, C1orf54, GSTT1, NDRG2, PCOLCE2, ABLIM1, THBD, FCGBP, FGFR4, CA4, SINHCAF, DCHS1, DIO1, EMP2, NES, TSPAN7, CIB1, P2RX5, MBOAT7, LUM, TNFRSF17, FABP7, KLRB1, STON1, ARHGAP15
